Organism: Homo sapiens
Source: CM4AI KOLF21J CRISPRi Gene Perturbation Atlas, Harmonizome

Up-regulated genes (290):
ABCB11, ABCG4, ABI3, ACAT2, ACOT1, ACOT2, ADAM18, ADAM33, ADGRE3, AGPAT4, AGXT2, ALG10B, AMDHD1, ANKRD53, APOA1, AQP4, ARHGEF12, ARHGEF15, ASB12, ASB2, ASB5, ATP5F1D, AWAT1, BHLHE40, BLVRB,
BRDT, BRICD5, BST2, C16orf54, C17orf113, C1orf53, C2orf80, C6, C6orf163, C9orf43, CALHM2, CASP6, CATSPERH, CCDC15, CCDC43, CCN6, CCNG2, CD163, CD38, CD80, CDH22, CERCAM, CFAP418, CFAP52, CHRNA6,
CHST4, CLEC12A, CLIC2, CLIP1, CLIP4, COL11A2, COL20A1, COL9A1, COPZ2, CORIN, CRADD, CRTC3, CRYBA4, CSMD3, CSTF3, CSTL1, CTRL, CXCL1, CXCL2, CXCR6, CYP11A1, CYP2C19, DBNL, DHCR24, DIO1,
DIRAS2, DKK2, DMBX1, DNAAF3, DNAH1, DNAJB13, DSG3, EDN3, EIF3CL, ELFN1, ENDOU, ENTPD3, EPHA5, EPOP, ERG28, EXOC2, FABP3, FAM177B, FAM222A, FAM240C, FAM43A, FAM90A1, FAM9B, FASN, FDFT1,
FEZ2, FGF17, FGL2, FOXN4, FPGT, FXYD2, FZD2, GAD1, GAL3ST2, GALR3, GET4, GFAP, GJC3, GNAT3, GNG8, GNLY, GPBAR1, GPER1, GPR149, GPRASP3, GPX5, GREM2, GRIN1, GYS2, H3-3B,
HAO2, HELT, HEY1, HLX, HOMEZ, HPGDS, HS3ST1, HSD11B1, HSPB2, IL11RA, IL16, IL32, INHA, IRF1, ITCH, ITGA11, ITGAV, ITGB1, KASH5, KCNK4, KCNK7, KCNU1, KCTD4, KEL, KHDC1L,
KIRREL2, KLHL35, KLK14, KPNA7, LHX3, LIPT1, LIX1, LKAAEAR1, LOC122526780, LOC124902694, LRRC66, LRRK2, LTBR, LY6S, LYPD5, MAOB, MARK1, MBD3L3, MEIOB, MID2, MITD1, MIXL1, MMP3, MUC19, MUC20,
NANOGNB, NCCRP1, NELL1, NFYA, NLRP3, NOTCH2, NPHP1, NPIPB9, NPPB, NPY, NRAS, NXPE1, OAS2, OPRM1, OR2AG1, OR52P1, OR56A3, OSTN, PATL2, PCDH12, PCDHA10, PCDHB11, PCDHGA3, PEBP4, PHACTR1,
PHF3, PIK3CD, PIWIL3, PKD2L1, PLA2G4D, PLEK2, PLIN4, PLN, PMP22, PNMA5, PON3, PREPL, PROZ, PTPRN, PVALEF, RABEP2, RAD51AP2, RASL10A, RBM27, RBM44, RGPD4, RGS11, RIN1, RNF19B, RNF224,
RNPEP, SCNN1D, SCPPPQ1, SEPHS2, SERTM2, SFTPD, SHC4, SLC25A37, SLC34A2, SLC5A7, SMIM43, SOX21, SOX8, SPATA12, SPHKAP, SPMAP1, SPMIP9, SPN, SPOCD1, SRGN, SSC5D, STX19, TAL2, TAS2R41, TBX4,
TEX53, THSD1, TICAM1, TLR5, TM4SF19, TMC2, TMEM154, TMEM176B, TMEM70, TMPO, TMPRSS11D, TMPRSS3, TMPRSS5, TNFRSF19, TNFSF13, TNS4, TREH, TRPM1, TRPM2, TSHR, TSKU, TSPAN5, TTC21A, TTLL2, TUBB1,
TULP3, UAP1L1, UQCRHL, USP16, VAV1, ZAR1L, ZBBX, ZBED8, ZEB1, ZNF132, ZNF564, ZNF575, ZNF774, ZNF804A, ZNHIT6

Silenced gene: PMVK
